# CRCGN015_MCF10A.WT.HP_24H:O04

Organism: Homo sapiens
Source: Harmonizome dataset Carcinogenome Chemical Perturbation Carcinogenicity Signatures
Set type: small molecule perturbation
Association: gene-small molecule perturbation associations by differential expression of gene following small molecule perturbation
Measurement: gene expression by L1000 assay

UnTrt perturbation at 24 h in MCF10A.WT.HP (Carcinogenome)

Increased expression (9):
TBX2 HBA1 IDE SSBP2 CCNA1 SMIM40 ARID5B SPAG4 TBPL1

Decreased expression (23):
- FASTKD5 (FASTK mitochondrial RNA regulator 5)
- PCCB (propionyl-CoA carboxylase subunit beta)
- MRPS2 (mitochondrial ribosomal protein S2)
- COG2 (component of oligomeric golgi complex 2)
- HMG20B (high mobility group 20B)
- PFN1 (profilin 1)
- PAEP (progestagen associated endometrial protein)
- MSN (moesin)
- TKT (transketolase)
- GNPAT (glyceronephosphate O-acyltransferase)
- RBM34 (RNA binding motif protein 34)
- STXBP2 (syntaxin binding protein 2)
- REXO4 (RNA exonuclease 4)
- SCYL3 (SCY1 like pseudokinase 3)
- DDRGK1 (DDRGK domain containing 1)
- ENTPD6 (ectonucleoside triphosphate diphosphohydrolase 6)
- GDF15 (growth differentiation factor 15)
- GGPS1 (geranylgeranyl diphosphate synthase 1)
- TLE1 (TLE family member 1, transcriptional corepressor)
- MVP (major vault protein)
- UBXN6 (UBX domain protein 6)
- KIZ (kizuna centrosomal protein)
- STAP2 (signal transducing adaptor family member 2)
